Organism: Homo sapiens
Source: Enrichr library LINCS L1000 Chem Pert
Set type: genes differentially expressed after treatment with a drug or compound
Resource: https://clue.io/

Up-regulated or higher (130):
- ETHE1 (ETHE1 persulfide dioxygenase)
- HSD17B2 (hydroxysteroid 17-beta dehydrogenase 2)
- ANKRA2 (ankyrin repeat family A member 2)
- RPS6KA5 (ribosomal protein S6 kinase A5)
- PTEN (phosphatase and tensin homolog)
- MAFF (MAF bZIP transcription factor F)
- ABCA1 (ATP binding cassette subfamily A member 1)
- GJA1 (gap junction protein alpha 1)
- ANXA4 (annexin A4)
- MMP2 (matrix metallopeptidase 2)
- N4BP2L1 (NEDD4 binding protein 2 like 1)
- DHRS3 (dehydrogenase/reductase 3)
- KLHDC2 (kelch domain containing 2)
- DUSP4 (dual specificity phosphatase 4)
- HMGA1 (high mobility group AT-hook 1)
- KCNN4 (potassium calcium-activated channel subfamily N member 4)
- ID1 (inhibitor of DNA binding 1)
- TCF7L2 (transcription factor 7 like 2)
- CYTH1 (cytohesin 1)
- TCEA2 (transcription elongation factor A2)
- ETV1 (ETS variant transcription factor 1)
- PCSK1 (proprotein convertase subtilisin/kexin type 1)
- KDM5D (lysine demethylase 5D)
- STON1 (stonin 1)
- CAMLG (calcium modulating ligand)
- KCNJ2 (potassium inwardly rectifying channel subfamily J member 2)
- INSR (insulin receptor)
- CDKN1A (cyclin dependent kinase inhibitor 1A)
- ANGPTL2 (angiopoietin like 2)
- LAMA4 (laminin subunit alpha 4)
- SNHG32 (small nucleolar RNA host gene 32)
- COL5A2 (collagen type V alpha 2 chain)
- VCAN (versican)
- OSBPL1A (oxysterol binding protein like 1A)
- ASPN (asporin)
- DUSP6 (dual specificity phosphatase 6)
- NOP53 (NOP53 ribosome biogenesis factor)
- SOX9 (SRY-box transcription factor 9)
- RAB40B (RAB40B, member RAS oncogene family)
- ATP9A (ATPase phospholipid transporting 9A)
- FLRT2 (fibronectin leucine rich transmembrane protein 2)
- AKR1C3 (aldo-keto reductase family 1 member C3)
- CSNK2A2 (casein kinase 2 alpha 2)
- SULF1 (sulfatase 1)
- TXNIP (thioredoxin interacting protein)
- PRKX (protein kinase cAMP-dependent X-linked catalytic subunit)
- ABCA8 (ATP binding cassette subfamily A member 8)
- CD44 (CD44 molecule (IN blood group))
- GSN (gelsolin)
- MUC1 (mucin 1, cell surface associated)
- CLEC2B (C-type lectin domain family 2 member B)
- POSTN (periostin)
- BTBD3 (BTB domain containing 3)
- DGLUCY (D-glutamate cyclase)
- SAT1 (spermidine/spermine N1-acetyltransferase 1)
- TMSB15A (thymosin beta 15A)
- ARL4C (ARF like GTPase 4C)
- SPRY2 (sprouty RTK signaling antagonist 2)
- MMP1 (matrix metallopeptidase 1)
- SWAP70 (switching B cell complex subunit SWAP70)
- LETMD1 (LETM1 domain containing 1)
- CHST1 (carbohydrate sulfotransferase 1)
- TMSB15B (thymosin beta 15B)
- SYNE2 (spectrin repeat containing nuclear envelope protein 2)
- VGLL4 (vestigial like family member 4)
- TGIF1 (TGFB induced factor homeobox 1)
- NONO (non-POU domain containing octamer binding)
- C14orf132 (chromosome 14 open reading frame 132)
- S100P (S100 calcium binding protein P)
- JUP (junction plakoglobin)
- H3-3B (H3.3 histone B)
- RTN2 (reticulon 2)
- ZNF277 (zinc finger protein 277)
- CXADR (CXADR cell adhesion molecule)
- FAXDC2 (fatty acid hydroxylase domain containing 2)
- HLA-E (major histocompatibility complex, class I, E)
- PXDN (peroxidasin)
- CCP110 (centriolar coiled-coil protein 110)
- PLSCR4 (phospholipid scramblase 4)
- IRS2 (insulin receptor substrate 2)
- EIF3F (eukaryotic translation initiation factor 3 subunit F)
- PLPP2 (phospholipid phosphatase 2)
- GPR37 (G protein-coupled receptor 37)
- SPATA20 (spermatogenesis associated 20)
- MMP11 (matrix metallopeptidase 11)
- VAT1 (vesicle amine transport 1)
- IMPDH2 (inosine monophosphate dehydrogenase 2)
- ITGB4 (integrin subunit beta 4)
- DKK3 (dickkopf Wnt signaling pathway inhibitor 3)
- HEBP1 (heme binding protein 1)
- TNFSF10 (TNF superfamily member 10)
- COQ8A (coenzyme Q8A)
- CAMK2N1 (calcium/calmodulin dependent protein kinase II inhibitor 1)
- ADIRF (adipogenesis regulatory factor)
- MTMR11 (myotubularin related protein 11)
- CCNB1IP1 (cyclin B1 interacting protein 1)
- ID4 (inhibitor of DNA binding 4)
- INSM1 (INSM transcriptional repressor 1)
- RAB13 (RAB13, member RAS oncogene family)
- MMP7 (matrix metallopeptidase 7)
- HERC5 (HECT and RLD domain containing E3 ubiquitin protein ligase 5)
- NELL2 (neural EGFL like 2)
- FOXO4 (forkhead box O4)
- CTSK (cathepsin K)
- KLHL24 (kelch like family member 24)
- SFRP4 (secreted frizzled related protein 4)
- CHI3L1 (chitinase 3 like 1)
- FOXG1 (forkhead box G1)
- BCL11A (BCL11 transcription factor A)
- DEPP1 (DEPP autophagy regulator 1)
- SPSB3 (splA/ryanodine receptor domain and SOCS box containing 3)
- TIAM1 (TIAM Rac1 associated GEF 1)
- MAP2K5 (mitogen-activated protein kinase kinase 5)
- MFAP2 (microfibril associated protein 2)
- SOX4 (SRY-box transcription factor 4)
- HEBP2 (heme binding protein 2)
- HMGB3 (high mobility group box 3)
- SEPTIN10 (septin 10)
- GRN (granulin precursor)
- LTA4H (leukotriene A4 hydrolase)
- RFNG (RFNG O-fucosylpeptide 3-beta-N-acetylglucosaminyltransferase)
- SLC25A6 (solute carrier family 25 member 6)
- HES1 (hes family bHLH transcription factor 1)
- SLC35E2B (solute carrier family 35 member E2B)
- STX1A (syntaxin 1A)
- MDK (midkine)
- MXRA5 (matrix remodeling associated 5)
- IGBP1 (immunoglobulin binding protein 1)
- HSD17B11 (hydroxysteroid 17-beta dehydrogenase 11)
- HAUS4 (HAUS augmin like complex subunit 4)

Down-regulated or lower (131):
- RHCG (Rh family C glycoprotein)
- GSTA1 (glutathione S-transferase alpha 1)
- RCAN1 (regulator of calcineurin 1)
- ALDOC (aldolase, fructose-bisphosphate C)
- SPRR1B (small proline rich protein 1B)
- SCD (stearoyl-CoA desaturase)
- PDIA3 (protein disulfide isomerase family A member 3)
- SORD (sorbitol dehydrogenase)
- IL6ST (interleukin 6 cytokine family signal transducer)
- NFKBIA (NFKB inhibitor alpha)
- CRNN (cornulin)
- PNO1 (partner of NOB1 homolog)
- HSPH1 (heat shock protein family H (Hsp110) member 1)
- GLIPR1 (GLI pathogenesis related 1)
- SSR1 (signal sequence receptor subunit 1)
- ACSL3 (acyl-CoA synthetase long chain family member 3)
- KDELR3 (KDEL endoplasmic reticulum protein retention receptor 3)
- PFN2 (profilin 2)
- ARG2 (arginase 2)
- BNIP3 (BCL2 interacting protein 3)
- AMD1 (adenosylmethionine decarboxylase 1)
- DNAJB1 (DnaJ heat shock protein family (Hsp40) member B1)
- STC2 (stanniocalcin 2)
- ALB (albumin)
- TNFAIP3 (TNF alpha induced protein 3)
- QPRT (quinolinate phosphoribosyltransferase)
- IGFBP3 (insulin like growth factor binding protein 3)
- PYCR1 (pyrroline-5-carboxylate reductase 1)
- TARS1 (threonyl-tRNA synthetase 1)
- PSMD12 (proteasome 26S subunit, non-ATPase 12)
- CYB5A (cytochrome b5 type A)
- PAX8 (paired box 8)
- PEG10 (paternally expressed 10)
- RDH11 (retinol dehydrogenase 11)
- GSPT1 (G1 to S phase transition 1)
- KDELR2 (KDEL endoplasmic reticulum protein retention receptor 2)
- ROBO1 (roundabout guidance receptor 1)
- CETN2 (centrin 2)
- MOK (MOK protein kinase)
- LRRC59 (leucine rich repeat containing 59)
- CHORDC1 (cysteine and histidine rich domain containing 1)
- TNC (tenascin C)
- PPP1R3C (protein phosphatase 1 regulatory subunit 3C)
- ATP5MC1 (ATP synthase membrane subunit c locus 1)
- HSPE1 (heat shock protein family E (Hsp10) member 1)
- PSAT1 (phosphoserine aminotransferase 1)
- IGFBP5 (insulin like growth factor binding protein 5)
- HSPA5 (heat shock protein family A (Hsp70) member 5)
- ABAT (4-aminobutyrate aminotransferase)
- DDIT4 (DNA damage inducible transcript 4)
- NAT1 (N-acetyltransferase 1)
- L1CAM (L1 cell adhesion molecule)
- TARP (TCR gamma alternate reading frame protein)
- SLC2A6 (solute carrier family 2 member 6)
- PSENEN (presenilin enhancer, gamma-secretase subunit)
- NME1 (NME/NM23 nucleoside diphosphate kinase 1)
- SQLE (squalene epoxidase)
- HMGCS1 (3-hydroxy-3-methylglutaryl-CoA synthase 1)
- CCL2 (C-C motif chemokine ligand 2)
- UAP1 (UDP-N-acetylglucosamine pyrophosphorylase 1)
- AQP3 (aquaporin 3 (Gill blood group))
- DHCR24 (24-dehydrocholesterol reductase)
- S100A2 (S100 calcium binding protein A2)
- ANXA7 (annexin A7)
- UCHL1 (ubiquitin C-terminal hydrolase L1)
- DHRS2 (dehydrogenase/reductase 2)
- SDF2L1 (stromal cell derived factor 2 like 1)
- CALU (calumenin)
- SPRR2B (small proline rich protein 2B)
- PDIA6 (protein disulfide isomerase family A member 6)
- SLC7A1 (solute carrier family 7 member 1)
- LDLR (low density lipoprotein receptor)
- HSPA1A (heat shock protein family A (Hsp70) member 1A)
- RRP15 (ribosomal RNA processing 15 homolog)
- ARF4 (ARF GTPase 4)
- IDI1 (isopentenyl-diphosphate delta isomerase 1)
- PRMT1 (protein arginine methyltransferase 1)
- KRT4 (keratin 4)
- MARS1 (methionyl-tRNA synthetase 1)
- VDAC1 (voltage dependent anion channel 1)
- GALNT2 (polypeptide N-acetylgalactosaminyltransferase 2)
- TFRC (transferrin receptor)
- DBI (diazepam binding inhibitor, acyl-CoA binding protein)
- NPR3 (natriuretic peptide receptor 3)
- EIF4E (eukaryotic translation initiation factor 4E)
- AK4 (adenylate kinase 4)
- ASNS (asparagine synthetase (glutamine-hydrolyzing))
- HIGD1A (HIG1 hypoxia inducible domain family member 1A)
- MSMO1 (methylsterol monooxygenase 1)
- LY6D (lymphocyte antigen 6 family member D)
- FABP5 (fatty acid binding protein 5)
- BAG2 (BAG cochaperone 2)
- MAL (mal, T cell differentiation protein (MAL blood group))
- SELENOT (selenoprotein T)
- SRPRB (SRP receptor subunit beta)
- PSPH (phosphoserine phosphatase)
- SCARB1 (scavenger receptor class B member 1)
- RRS1 (regulator of ribosome synthesis 1)
- ME1 (malic enzyme 1)
- ENO1 (enolase 1)
- P4HA2 (prolyl 4-hydroxylase subunit alpha 2)
- TIMM17A (translocase of inner mitochondrial membrane 17A)
- EGF (epidermal growth factor)
- CYP51A1 (cytochrome P450 family 51 subfamily A member 1)
- EMP3 (epithelial membrane protein 3 (MAM blood group))
- CDH2 (cadherin 2)
- COASY (Coenzyme A synthase)
- PGK1 (phosphoglycerate kinase 1)
- BAG3 (BAG cochaperone 3)
- PLOD2 (procollagen-lysine,2-oxoglutarate 5-dioxygenase 2)
- PSMD14 (proteasome 26S subunit, non-ATPase 14)
- BCAT1 (branched chain amino acid transaminase 1)
- KRT13 (keratin 13)
- PGM3 (phosphoglucomutase 3)
- SERP1 (stress associated endoplasmic reticulum protein 1)
- FKBP11 (FKBP prolyl isomerase 11)
- DHCR7 (7-dehydrocholesterol reductase)
- SEC23B (SEC23 homolog B, COPII component)
- P4HA1 (prolyl 4-hydroxylase subunit alpha 1)
- SLC7A6 (solute carrier family 7 member 6)
- SPRR1A (small proline rich protein 1A)
- UCHL3 (ubiquitin C-terminal hydrolase L3)
- INSIG1 (insulin induced gene 1)
- XBP1 (X-box binding protein 1)
- TSLIG3A (tRNA splicing ligase complex subunit 3A)
- FKBP14 (FKBP prolyl isomerase 14)
- PNP (purine nucleoside phosphorylase)
- STIP1 (stress induced phosphoprotein 1)
- SLC25A32 (solute carrier family 25 member 32)
- PHGDH (phosphoglycerate dehydrogenase)
- SPAG4 (sperm associated antigen 4)

Set: LJP006 HA1E 24H-GSK-2126458-0.37
